Organism: Homo sapiens
Source: Enrichr library HDSigDB Human 2021
Set type: gene signatures collected for Huntington's disease research
Resource: https://www.hdinhd.org/

Genes (754):
ABCA2, ABCA8, ABCB6, ABCE1, ABCF2, ABCF2-H2BK1, ABHD4, ABHD6, ABLIM1, ACAD8, ACAD9, ACADL, ACADM, ACADSB, ACADVL, ACBD3, ACOT1, ACOT2, ACOX3, ACSF2, ACTL6B, ACTR10, ACY3, ADAM10, ADAR,
ADGRA1, ADNP, ADPRH, ADSS1, AGPAT4, AGPS, AHCYL2, AHI1, AHSA1, AHSA2P, AKAP12, ALB, ALDH1B1, ALPL, AMACR, ANLN, ANP32B, ANXA5, APOA2, APOC3, ARF3, ARHGAP17, ARHGEF10, ARL1, ARMC8,
ARMCX2, ARMCX3, ARMCX5-GPRASP2, ARPC1B, ARSA, ARSB, AS3MT, ASCC1, ASL, ASPH, ATAD1, ATAT1, ATL3, ATP11A, ATP11C, ATP6AP2, ATP8A1, ATP9A, ATRX, ATXN10, AVL9, B3GAT3, BCAP31, BCAS1, BICD2,
BIRC6, BIRC8, BNIP2, BPHL, BRD3, BTF3, CACHD1, CACNA2D1, CACUL1, CALD1, CAPZB, CARHSP1, CAST, CCDC136, CCDC51, CD44, CDC42BPA, CDC42EP1, CDC50A, CDKN1B, CEP170, CEP97, CHD3, CHDH, CHMP2B,
CHRM2, CKAP4, CLCC1, CLDN12, CLIC4, CLIC6, CLIP3, CLMN, CLYBL, CMBL, CMPK2, CNNM1, CNNM3, CNOT3, CNPY4, CNTN6, COG4, COG5, COMMD5, COMMD7, COMMD8, COMMD9, COPA, COPB2, COPG1,
COQ10A, COQ5, COQ7, CPD, CPOX, CPQ, CRIP1, CRK, CRTAC1, CSDE1, CSTF1, CTIF, CTPS2, CTSA, CTSB, CTSF, CYB5R1, DAZAP1, DCAF5, DCAF8, DCX, DDAH2, DDX1, DDX21, DDX46,
DDX6, DENND5A, DEPDC5, DGKG, DHRS1, DHRS4, DHRS4L1, DHRS4L2, DHX36, DHX57, DIS3, DLG5, DMWD, DNAJB2, DNM1L, DOCK11, DOCK5, DOCK9, DPF2, DPP7, DPY30, DPYSL3, DPYSL4, DRAP1, DUS3L,
DUSP15, DUSP23, DYNC1LI2, DYNC2H1, EBNA1BP2, ECHDC2, ECHS1, ECI2, EDC3, EEF1D, EEF1E1, EEF2, EIF2S3, EIF2S3B, EIF3B, EIF3G, EIF3I, EIF4A2, EIF4G3, EIF4H, EIF5B, EIF6, ELAPOR2, ELAVL2, ELAVL4,
ELP2, ELP3, ELP4, EML1, EML2, EML6, ENPP1, ENPP6, EPRS1, EPS8L2, ERAP1, ERMN, EWSR1, EXOSC8, FAAH, FAF1, FAH, FAM120B, FAM120C, FAM169A, FAM185A, FAM3C, FARSA, FARSB, FBXO10,
FBXW11, FCHO2, FGF1, FHL1, FKBP3, FLOT1, FNBP1, FNDC3A, FOLH1, FOLH1B, FRMD4A, FRMD5, FSD1L, FUBP1, FUBP3, FXN, FXR1, GAA, GABRA1, GABRB1, GAD1, GAD2, GALK1, GALM, GALNT1,
GAR1, GATB, GCA, GCDH, GCN1, GDAP1, GEMIN5, GFM1, GGA1, GGT7, GIGYF2, GIT2, GLB1, GLG1, GM2A, GMPS, GNAO1, GNG11, GOLGA4, GOLGA7, GOLGB1, GPALPP1, GPD2, GPRASP1, GPRASP2,
GPRIN1, GPSM1, GRID2, GRK2, GRM7, GSPT2, GSS, GSTO1, GYG1, H1-1, H1-5, HACL2, HADHA, HADHB, HAP1, HARS1, HCFC1, HDLBP, HECTD4, HEXA, HMGCS2, HMGN5, HOMER2, HP1BP3, HSD17B11,
HSD17B4, HTATSF1, IARS1, IGF2R, IGHG1, IGHG2, IGHG3, IGHG4, IGHMBP2, ILDR2, ILF3, ILKAP, INPP5F, INSC, INTS7, IPO8, IRGM, ISOC1, ITCH, IVD, JAM2, JAM3, KATNAL1, KCND3, KCNIP4,
KCTD2, KEAP1, KIAA0930, KIAA1549, KIF21A, KIF2A, KIF5B, KNDC1, KTI12, L2HGDH, LAP3, LARP6, LCP1, LGMN, LIPE, LLGL1, LMAN2L, LMF1, LMLN, LMNA, LMNB1, LMNB2, LNPEP, LRP1, LRPPRC,
LRRC57, LRRFIP1, LSM14A, LSP1, LTN1, LUC7L3, LUZP2, LYRM1, LZTFL1, M6PR, MACF1, MACROD1, MAG, MAGED2, MAP2, MAP4, MAP7D2, MAPK3, MARS1, MBLAC2, MBNL1, MBOAT2, MCCC2, MECP2, MECR,
METAP1, METAP2, MIEN1, MINDY1, MINDY2, MLLT11, MON2, MPC1, MPDZ, MPP7, MPST, MRI1, MRPL10, MRPL11, MRPL13, MRPL14, MRPL16, MRPL19, MRPL39, MRPL4, MRPL45, MRPS33, MSH6, MSI2, MSTO1,
MTA3, MTCL3, MTDH, MTMR6, MTOR, MVP, MYBBP1A, MYCBP2, MYH14, MYL6B, MYO1C, MYO1D, NABP2, NACAD, NACC2, NAGA, NAGK, NBAS, NDC1, NDE1, NDRG1, NEK7, NELFA, NELFB, NISCH,
NKIRAS1, NLN, NOL3, NOVA1, NPLOC4, NPM1, NRDC, NSD3, NT5C2, NUDT12, NUFIP2, NUP107, NUP54, NUP88, OGFOD2, OS9, OSBPL1A, OSBPL6, OSBPL9, OTUD7B, OXSM, OXSR1, PA2G4, PABPC1, PABPC3,
PABPC4, PACS2, PAFAH1B3, PAK3, PALMD, PAM, PAOX, PATJ, PCBD2, PCDH10, PCK2, PCM1, PCNP, PCSK1N, PDCD4, PDK1, PEPD, PEX14, PFAS, PHLDB1, PHYHIPL, PIGG, PIK3R1, PITRM1, PLAAT3,
PLCB4, PLEKHA1, PLEKHG1, PLIN3, PLRG1, PLS1, PLS3, PLXNB2, PLXNB3, PMM2, PNPO, POGZ, POLR2A, PON2, POP1, PPIL2, PPIL3, PPIP5K1, PPOX, PPP1R21, PPP1R3F, PPP2R1B, PPP4R1, PREPL, PRKDC,
PRKG1, PRKRA, PSAP, PSAT1, PSMB1, PSMB6, PSMB7, PSMC2, PSMC5, PSMD1, PSMD13, PSMD6, PSME1, PSME2, PSME3, PTBP1, PTPDC1, PTPRF, PTPRN, PTPRN2, PTPRZ1, PUM1, PYCR2, PYGM, RAB11FIP5,
RAB21, RAB22A, RAB27A, RAB31, RAB3GAP1, RABEPK, RABGAP1L, RABL2A, RABL2B, RALGAPA1, RALGAPB, RALYL, RANBP3, RANBP6, RASA3, RASGRF1, RASSF8, RAVER2, RBBP9, RBM10, RBM3, RBM6, RCC1, RDH11, RDH13,
RDX, RICTOR, RIMS2, RIT2, RMND5A, RNF114, RNF14, RNMT, RNPEP, ROCK1, RPA3, RPL23, RPL30, RPL31, RPL36A, RPL36AL, RPL5, RPL7, RPL7A, RPS12, RPS17, RPS24, RPS27, RPS4X, RRBP1,
RSF1, RUFY1, RUFY2, RYBP, S100B, SAE1, SAMD4B, SARS1, SART1, SCAPER, SCARB2, SCG2, SCG3, SCG5, SCPEP1, SCYL2, SDF4, SDR39U1, SEC23B, SEC63, SERBP1, SERPINB6, SESTD1, SH3BGRL, SH3GLB2,
SHANK1, SHANK2, SHMT2, SIRT2, SLC12A2, SLC16A7, SLC25A13, SLC25A18, SLC27A1, SLC38A1, SLC3A2, SLC4A10, SLC4A8, SLC7A5, SMC3, SMCHD1, SMG7, SMG9, SMPD2, SMPDL3B, SMS, SND1, SNRPA1, SNTB1, SNX1,
SNX12, SNX17, SNX30, SNX32, SNX6, SNX7, SORT1, SPART, SPATS2L, SPIN1, SPRYD3, SPRYD7, SRI, SRP72, SRSF6, SSB, STAMBPL1, STARD5, STAT1, STAT5B, STAU2, STK4, STON2, STX5, STXBP6,
SUCLG2, SUMF2, SV2A, SYT5, TAF15, TANC1, TBCA, TBCD, TCEAL3, TCEAL5, TCF25, TERF2, TFG, TGFB1I1, THA1P, TIMP2, TJP2, TLN1, TM9SF4, TMEM63B, TMPPE, TNR, TNRC6B, TNS3, TOMM34,
TOP2B, TOR1AIP1, TP53BP1, TPD52L2, TPM3, TPM4, TPP2, TPRN, TRIM28, TRIM32, TRIP12, TRIQK, TRMT2A, TRMT5, TSLIG3B, TSN, TSNAX, TSPAN15, TTC3, TTC39C, TTC5, TUT1, TXNRD1, UBA2, UBAP2,
UBAP2L, UBE2E3, UBLCP1, UBR1, UBR3, UCKL1, UEVLD, UFL1, UROD, UROS, USO1, USP11, USP14, USP30, USP54, VAMP7, VARS1, VAT1, VEZT, VIM, VIPAS39, VLDLR, VPS26C, VPS33B, VPS37A,
VWA5A, WASHC2A, WASHC2C, WDR19, WDR35, WDR43, WDR6, WDR77, WDR91, WWP2, XIAP, XPO5, XRCC1, XRCC5, YAP1, YBX1, YDJC, YES1, ZBTB20, ZC2HC1A, ZC3H11A, ZC3H11B, ZC3H4, ZDHHC20, ZFR,
ZMPSTE24, ZNF483, ZW10, ZYX

Set: Genes Up-Regulated In CAG Length-Dependent Proteins In 6 Mon Mouse Striatum PMID26900923
Study: PMID:26900923
